Set: CPC008 HCC515 6H-BRD-K05549170-10.0
Species: Homo sapiens
Database: Enrichr library LINCS L1000 Chem Pert
Set type: genes differentially expressed after treatment with a drug or compound
Resource: https://clue.io/

Up-regulated or higher (37):
- CUL4B (cullin 4B)
- HUNK (hormonally up-regulated Neu-associated kinase)
- FERMT2 (FERM domain containing kindlin 2)
- DSP (desmoplakin)
- ACSF2 (acyl-CoA synthetase family member 2)
- ZNF33B (zinc finger protein 33B)
- DVL1 (dishevelled segment polarity protein 1)
- MPP3 (MAGUK p55 scaffold protein 3)
- CUL9 (cullin 9)
- ARHGAP28 (Rho GTPase activating protein 28)
- FGFR4 (fibroblast growth factor receptor 4)
- ELK4 (ETS transcription factor ELK4)
- KCNK5 (potassium two pore domain channel subfamily K member 5)
- PWP1 (PWP1 homolog, endonuclein)
- RBKS (ribokinase)
- COIL (coilin)
- NPRL3 (NPR3 like, GATOR1 complex subunit)
- CRTAP (cartilage associated protein)
- HUS1 (HUS1 checkpoint clamp component)
- KCNJ5 (potassium inwardly rectifying channel subfamily J member 5)
- ATP5MJ (ATP synthase membrane subunit j)
- NPAS2 (neuronal PAS domain protein 2)
- TAF6 (TATA-box binding protein associated factor 6)
- PTPN21 (protein tyrosine phosphatase non-receptor type 21)
- PNMA2 (PNMA family member 2)
- ATP5F1D (ATP synthase F1 subunit delta)
- RRP1B (ribosomal RNA processing 1B)
- NPDC1 (neural proliferation, differentiation and control 1)
- TLE6 (TLE family member 6, subcortical maternal complex member)
- IFT122 (intraflagellar transport 122)
- TBC1D1 (TBC1 domain family member 1)
- WDR7 (WD repeat domain 7)
- MYO1F (myosin IF)
- NENF (neudesin neurotrophic factor)
- PUS7L (pseudouridine synthase 7 like)
- CFAP68 (cilia and flagella associated protein 68)
- APMAP (adipocyte plasma membrane associated protein)

Down-regulated or lower (44):
ATF4, ATF7IP, ELAVL1, LINC00588, AGTR2, HESX1, GNAI3, BCL11A, BLOC1S1, AP3S2, NT5DC2, TNFRSF4, GPATCH8, HADH, ADCY2, CD164, CCNF, CES2, GAPDH, ART3, TACC2, CYB5B, CCR3, APC2, ADAM28,
DLGAP1, H4C4, NR2E3, B4GALT1, IFNA2, AKR1C1, EHMT1, DAZAP1, ADRA1A, PPP1R17, FOXD3, ADGRB3, AGTR1, CCL5, NXT1, ATN1, PVR, GH1, PNLIPRP2
